# MCF7 TUBASTATIN A HCL 100NM 24H

Organism: Homo sapiens
Source: Enrichr library Sciplex Drug Perturbation Signatures 2025
Set type: genes differentially expressed after treatment with a drug or compound
Resource: https://jaspar.elixir.no/

Up-regulated or higher (499):
KAT7, LYRM4, MYH9, SEC16A, CALM2, ZNF217, KANK2, LAPTM4B, RSL24D1, TMF1, NOC2L, IFITM3, IRS1, AARS1, AFF1, UIMC1, WDHD1, IDS, CCSER1, ERC2, COG3, ELP2, CSDE1, RPS15, BCAS1,
SIN3A, CLIP1, ABCA12, RPL36A, PIF1, GNAI2, CCDC149, TRIM37, SERBP1, RPL8, RPL23A, MOSMO, NAALADL2, ADAM10, MAN2A1, NR1D2, DSPP, GNA14, WSB1, TRIM4, PSME4, DMWD, PRSS8, DHX36, NHERF1,
LPP, TXNIP, LOC102724023, SULF1, PLIN3, XRCC5, CHURC1, ERCC6, POLR3C, TMSB4X, NONO, AP2M1, BST2, CALM1, DNPEP, APPBP2, UTP14C, TMEM50A, RALGAPA2, OAS3, SLC25A25, RIGI, YWHAB, HACD3, PLEC,
TBC1D5, RPL29, ABR, SLC24A3, ATRX, CNKSR3, RNPS1, ZNF33A, ARSG, POTEF, FBXO34, ZMIZ2, SCD, XIAP, RPS2, GNAS, RPL5, HOOK2, VCL, MED13L, MACC1, PTPRF, VPS13A, ITSN2, ARFGEF3,
MRPS34, BCL2, BRAT1, S100A11, CHMP2B, CD81, PPDPF, RPL7A, TUG1, CUTA, CMBL, ARPP19, UBE2I, DDI2, RPL37, RPL28, LPGAT1, HNRNPU, KIAA0753, COX6A1, DIP2A, ARL15, SP100, DHCR24, NINL,
SF3A3, H3-3B, ERC1, OSBPL8, SGMS1, SIPA1L2, SUPT3H, UBAP1, RPL12, YWHAQ, HS3ST5, SATB2, VPS45, CCDC59, SNX5, UBR5, ENO1, LGALS3BP, PODXL, RPS8, PAWR, B4GALT1, TTC28, NBPF14, SRGAP1,
IER2, TJP2, VASP, HUWE1, PRDM6, LRP1B, REEP5, ZNF592, GCC2, EIF4B, SFXN5, POLE2, TIAM1, NAV1, AGO3, NR4A1, VMP1, IFT74, TTC3, DNM2, IFT122, CXXC5, STC1, CALR, GALNT6,
GAPDH, CCNK, ZKSCAN1, SNX29, CSNK1D, PER2, CLSTN1, NRAS, ANK3, ATG7, USP8, DCAF5, SAMD8, PATJ, TPD52, LAMA5, RPL15, EIF5, MYH14, ATP8B1, SERGEF, MPZL3, H2AC6, TK1, SGCG,
RPS11, DSCAM, TFDP2, RAB11FIP1, RBM3, IFI27, TFF1, SYNE2, MUC5B, TM7SF2, KDELR1, PAPSS2, ACTG1, ANXA3, SHTN1, FGF13, SPTBN1, RBL1, GMPS, CAPN9, RPL37A, PCM1, FLOT1, KIAA1217, ASAP2,
RNF43, CUX1, PMP22, CAP1, NRG3, SERP1, HSPA4, CHST15, SETD2, NBPF15, EEF1A2, RPS6KB1, NUCKS1, FOXN2, ARIH1, YIPF4, MALRD1, TPM4, PRLR, PARD6B, CCDC186, METRNL, PDPR, ZNF839, ACTN1,
OSBPL10, YME1L1, PGR, PTMA, NRF1, PPM1A, TJP1, PRR14L, QRICH1, RACK1, HOOK3, TOB1, AMMECR1, ATXN3, EVL, UBE2H, DAAM1, FAM217B, KDM5B, SEMA3C, PRR11, G3BP1, SEZ6L2, MRM2, LDOC1,
CTDSPL2, MIDEAS, FMN1, TRRAP, TANC2, ARID1B, KRT80, ARHGEF3, RPS3, ISG20L2, SLC7A5, DNAAF9, MRPL13, MBNL1, PCDHB16, FAF2, NPAS3, ARID5B, AMIGO2, SFTPA2, PERP, RPL11, DTNA, CCT4, JARID2,
DOCK5, MAU2, SULF2, PCED1B, ECE1, REST, IFI6, STC2, PARP14, HSPD1, BASP1, KMT2C, PITPNB, PABPC1, RPL36, FERMT2, PCSK6, SLC33A1, MTDH, GSTK1, SERF2, FTH1, RFX3, SDK1, CD59,
RAB1A, RAB31, ERRFI1, CERS4, CRIM1, HERC1, GRAMD1A, ARID2, MLLT10, GAB2, MYO1B, EFR3A, CHDH, CUL4B, HIVEP3, TMOD3, SCML2, LAMP2, HS2ST1, HNRNPC, SH3BP5, LGALS3, IGSF1, GPR107, NALF1,
JAG1, NRCAM, RPL39, SYTL2, N4BP1, ACAP2, FLNA, RUSC2, JPT2, MYO9A, KIAA0319L, PTPRK, CTR9, NMD3, NFE2L1, SUMO2, CTSD, GSR, ADAR, HSPB1, MTG2, RPL13A, HMCN1, EGR1, NCOR1,
MTA3, CASK, SPNS1, LDLR, PEAK1, CDC42BPB, ZMYND8, ANP32B, CEP290, MASTL, SLC7A2, KHSRP, SUSD6, MAGT1, TRIM56, ORAI2, DLG5, TPR, RPS17, BUD23, PXDN, MYO19, KAT6B, PANK3, SUCO,
TATDN1, SHANK2, ZNF148, ADIPOR2, SLC39A6, BCOR, RPL9, RPL31, ERBB3, SPPL3, ILF3, TGFB2, EIF2AK2, COP1, CALCR, AHNAK, USP48, MDM2, SYNPO2, PSMC3, ATP6V0A2, EIF3B, BRAF, RIC1, KIDINS220,
NR2F6, EPB41L5, SFPQ, GNB2, YWHAZ, ISG15, TYK2, HIPK2, BMPR2, R3HCC1L, TGOLN2, PUM1, ARHGAP12, NEO1, MSH3, MAP2K5, IGFBP5, EIF2AK3, PKN2, HLA-E, METTL25, GNPTAB, SOX4, ANKRD28, ENOSF1,
RPLP1, NPEPPS, TCAF1, MED13, MGLL, RPS9, GUSB, STAG2, SLC25A24, ITM2B, RDX, LUC7L3, RPL19, MYOF, CCNI, GSTO2, HIF1A, DDX5, PAAF1, SLC35D1, ARMH3, MSL2, SLTM, CNOT1, NCKAP5,
RPL10A, DSTN, PIEZO1, ANKLE2, PBX1, SLC19A1, APOD, TMSB10, RPS29, PMPCA, OS9, NR3C1, FOXA1, INPP4B, KYNU, ZNF91, NCKAP1, TFF3, EIF2AK4, PEDS1, MXD4, MAML2, TMX1, RPL18

Down-regulated or lower (499):
ABCA10, ABCA5, ABCC1, ABL1, ACACA, ACBD6, ACIN1, ADAMTS19, ADCY1, AFF4, AGAP1, AGO2, AHI1, ALCAM, ALG8, ALMS1, AMBRA1, ANAPC1, ANAPC5, ANKRD11, ANKRD12, ANKRD17, ANKRD27, ANLN, ANO10,
AOPEP, APBB2, ARHGAP11B, ARHGAP35, ARID1A, ARID4B, ARL6IP6, ASAP1, ASCC3, ASF1B, ASH1L, ASPM, ASTN2, ASXL2, ATAD2, ATP5F1E, ATP5MC2, ATP6AP1, ATP9A, ATXN1, ATXN10, ATXN2, ATXN7L1, AVL9, BAG3,
BCAS3, BCAS4, BIRC6, BPTF, BRCA1, BRCC3, BRIP1, BSG, BTBD7, BTBD9, CALU, CAMK2D, CAMKMT, CAMSAP2, CAMTA1, CANX, CARMIL1, CBL, CBR4, CC2D1A, CCDC138, CCDC47, CCDC57, CD46, CDC42SE2,
CDK19, CDT1, CELSR2, CENPP, CEP128, CEP192, CERS2, CFAP44, CFDP1, CHCHD2, CHD9, CHRNA5, CKAP5, CLASP1, CLASP2, CLOCK, CNOT2, CNOT4, COG5, COL4A5, COMMD1, COMT, COPB1, COX8A, CPLANE1,
CPT1A, CREM, CSE1L, CSNK1G1, CSTPP1, CUL3, CYP1B1, CYRIB, DARS1, DCPH1, DDAH1, DDOST, DDX42, DENND1A, DENR, DIDO1, DIP2B, DIP2C, DLG1, DMTF1, DNAH14, DNAJC1, DNAJC5, DNMT3A, DOCK6,
DOCK9, DOP1A, DPY19L3, DRAM1, DYNC1H1, E2F3, EEF2K, EIF4G1, EIF4G3, EIF5B, ELAPOR1, EMP2, EMSY, EPRS1, EPS8, ERMP1, ESR1, ETF1, ETFA, EVPL, EXOC6B, EZH2, FAM193B, FANCA, FANCD2,
FARS2, FBXL18, FCHO2, FDPS, FEZ2, FGD4, FLNB, FOXK1, FOXP1, FRMD5, FZR1, GATAD2A, GFRA1, GIGYF2, GLYR1, GMDS, GMEB2, GNGT1, GOLGA4, GON4L, GPATCH1, GPC6, GPHN, GPS2, GRB2,
GRHL2, GSE1, GTF2IRD1, GTF3C1, GULP1, GYS1, HADHA, HDAC8, HECTD4, HECW2, HID1, HIPK1, HNRNPA2B1, HS6ST1, HSP90AA1, HSPA8, HSPH1, ILRUN, IMMP2L, INSR, INVS, ITGB4, ITPR2, KANSL1, KATNBL1,
KCMF1, KDM2B, KIAA0586, KIAA1671, KIF13A, KIF23, KLHDC10, KMT2A, KRT18, KRT19, KTN1, LARGE1, LARP1B, LGALS12, LLGL2, LMAN2, LMBR1, LNPK, LOC112694756, LRBA, LRCH3, LUC7L, M6PR, MACF1, MACROD1,
MACROD2, MAGI3, MANBA, MAP4K5, MAPT, MAST4, MBOAT7, MCM6, MCU, MDGA2, MDN1, MECP2, METTL16, MFSD11, MICAL3, MICU1, MOGAT1, MORF4L1, MPHOSPH8, MPP2, MPZ, MROH1, MRTFA, MTCL2, MTOR,
MYCBP2, MYO9B, N4BP2L2, NBEAL1, NCOA3, NCOA6, NDUFB7, NDUFC2, NDUFS1, NDUFV3, NF1, NFAT5, NFATC2IP, NHSL1, NIPBL, NOL8, NOP58, NOTCH3, NPRL3, NR2F2, NR6A1, NSD2, NT5C2, NUDT19, NUMA1,
NUMB, NUP210, OGDH, ORMDL2, OSBPL1A, OSGIN2, PACS1, PACS2, PACSIN2, PAICS, PAIP2, PAN3, PBX3, PCBP3, PDCD11, PDE7A, PDIA4, PDS5A, PDSS2, PHACTR2, PHB2, PHF12, PHIP, PHLPP2, PHTF2,
PICALM, PIGL, PIK3R1, PIP4K2A, PKM, PKN1, PLCB1, PLEKHA6, PLOD2, PLPP1, PMEPA1, POLR2L, PPIB, PPM1D, PPM1G, PPP1R12B, PPP1R13B, PPP2R2D, PPP2R5E, PPP4R2, PPP6R2, PRCC, PREX1, PRKCA, PRKCE,
PRKDC, PRPF3, PRPF40A, PRPF8, PRRC2C, PSMA7, PTBP2, PTGES2, PTK2, PTRH2, PUS7, R3HDM1, RAB3GAP2, RAB7A, RABGAP1L, RAD51B, RANBP17, RANBP9, RAP1A, RBFOX2, RBM15, RBM25, RBM39, RBM4, RC3H1,
RC3H2, RERE, RGS6, RMDN1, RMND1, RNASE12, RNASEH1, RNF130, RNF38, RORA, RPRD2, RPS14, RPS18, RPS6KA3, RPTOR, RTN4RL1, RUNX1, RYK, SACK1B, SCAF11, SCLT1, SCUBE2, SEC11A, SEC14L1, SENP6,
SERPINA2, SETD3, SGO2, SHLD2, SIDT1, SINHCAF, SIPA1L1, SLC22A23, SLC38A10, SLC38A2, SLC39A11, SMC4, SMG7, SMIM44, SMURF1, SMYD3, SMYD4, SNRNP200, SNRPB, SNRPD2, SNU13, SNX14, SNX8, SORT1, SPG21,
SPG7, SPIDR, SPOPL, SRPK2, SS18L1, ST8SIA6, STARD13, STAU1, STRN3, STT3A, STX8, SUCLG2, SYNCRIP, SYNRG, TAX1BP1, TCF7L2, TET2, TFAP2C, TFG, THSD4, TMCC1, TMEM120B, TMEM131, TMEM132A, TMEM178B,
TMEM192, TMEM43, TMPO, TMTC2, TNPO1, TNPO2, TNRC18, TOP2A, TOR1B, TPBG, TPD52L2, TPT1, TRAF3, TRAFD1, TRAPPC9, TRIM28, TRIO, TRIP12, TRMT2B, TRPS1, TSC22D1, TSEN2, TTC19, TUBB, TUBB4B,
TUBD1, TUBGCP2, TUFM, UBE2G2, UBE4B, UBR3, UGDH, UGGT2, URB1, USP32, VAV3, VDAC2, VKORC1L1, VPS13D, VPS35L, VPS53, VPS8, VTI1A, WDFY2, WDR20, WDR45, WWC1, WWOX, XBP1, XPO4,
YLPM1, YWHAE, YY1AP1, ZBTB35, ZBTB4, ZBTB44, ZC3H13, ZC3H15, ZDHHC20, ZFAND3, ZFP36L2, ZFR, ZFYVE9, ZHX3, ZMYM2, ZMYM4, ZNF398, ZNF430, ZNF609, ZNF638, ZNF652, ZNF804B, ZNRF3, ZZEF1
